Organism: Homo sapiens
Source: Harmonizome dataset LINCS L1000 CMAP Signatures of Differentially Expressed Genes for Small Molecules
Set type: small molecule perturbation
Association: gene-small molecule associations by differential expression of gene following small molecule perturbation
Measurement: gene expression by L1000 assay

Increased expression (37):
1060P11.3, ABCA8, BST2, CD99, CDKN1C, CHI3L1, CLU, CYP1B1, DMD, EDN3, ERBB2, F3, FOLR1, GATM, GBP2, HMOX1, HOPX, ID1, ID3, IGFBP6, JUN, LY6D, ME1, MMP12, NEFL,
NQO1, NT5DC2, PEG3, PLA2G2A, PMP2, PRKCD, RHOBTB3, SEL1L3, STAT1, TCIM, TNFSF10, TNNT1

Decreased expression (48):
MSMO1 H2BC5 DCLK1 GPX7 SRSF6 CD38 FGG RGS2 FADS1 ENPP1 CPE CBX3 SMAD3 CCND1 PRSS23 TFRC NPTX2 NUAK1 DHCR24 CP DUSP6 THBS2 KRT23 CD200 MYC
MOK ALCAM CAV1 KLK11 CCN2 TBPL1 G0S2 TMPRSS3 THY1 DDAH1 ARHGAP29 HMGCS1 ATG3 SLC38A2 TFPI2 PEG10 QPCT NTS SERPINF1 DEFB1 AGTR1 VCAM1 HDAC9

Gene set: BRD-K66296774_-666_A375_6.0_h_10.0_um
